Organism: Homo sapiens
Source: Enrichr library MCF7 Perturbations from GEO
Set type: genes differentially expressed in MCF7 cells after a perturbation
Resource: http://www.ncbi.nlm.nih.gov/geo/

Up-regulated or higher (256):
ACTG1, AIRE, AKR1C3, ALPP, AMY1A, ANXA2P1, ANXA5, AP2M1, AP2S1, ASNSD1, ATP5F1B, ATP5F1EP2, ATP6AP1, ATP6V1D, AURKA, BACC1, BANF1, BASP1, BLVRA, BLVRB, BOD1, BRD3, BRI3, BRK1, CA12,
CALM3, CAP1, CARHSP1, CBS, CCNB2, CDAN1, CDC20, CDC42EP4, CENPN, CEP15, CFL1, CHCHD2, CHLSN, CIB1, CIRBP, COA8, COX17, COX4I1, COX5B, COX7C, COX8A, CRABP2, CSNK1G2, CST3, CSTB,
CYBA, DAD1, DAZAP2, DDX51, DMC1, DNAJA1, DNAJC8, DTWD2, EEF1A1, EEF1A2, EEF1G, EIF2AK1, EIF4B, EIF4E2, ELF3, ELP2, ENO1, EPAS1, EPN1, ERAP2, EVL, FAM174B, FBP1, FIS1, FKBP3,
FKTN, FN3KRP, GABPB2, GDF15, GMDS, GNAS, GNS, H1-0, H3-3A, HACD4, HINT2, HNRNPA2B1, HNRNPM, HSPA1A, HSPA1B, HTATIP2, IDH1, IFT38, IL10, IL18, IRX3, ITIH5, ITPK1-AS1, JTB, JUND,
KCNH6, KPNA2, KRT19, LGALS3, LITAF, LOC613037, LRRC74BNL, LSM4, LY6E, MAGT1, MCM3, MCM4, MCM8, MDH2, MLPH, MRPL41, MRPL46, MRPL51, MRPS7, MSRB2, MTCH1, MYL12B, MYL6, NACA4P, NAGK,
NDUFAB1, NDUFS5, NEDD8, NELFCD, NLRP8, NME3, NOP53, NPC2, NQO1, NUBPL, OARD1, OAZ1, ORC6, PAPSS2, PAXX, PCBP2, PCLAF, PDCD4, PDHB, PFDN5, PFKL, PGD, POLE4, PPDPF, PPIC,
PRDX1, PRDX5, PRSS8, PSMB1, PSMB2, PSMB7, PSMC5, PSME1, PTMA, PTTG1, RAB8A, RALB, RAP1GAP, RAX2, RHBDD2, RHOC, RNASEK, RNASET2, RPA2, RPL10A, RPL11, RPL19, RPL23AP64, RPL27, RPL3,
RPL35, RPL36, RPL37A, RPL4, RPL7, RPL7L1, RPLP1, RPLP2, RPN1, RPN2, RPS10, RPS13, RPS15, RPS15A, RPS16, RPS17, RPS20, RPS24, RPS25, RPS9, RPSA, RRAGA, RUSF1, S100A10, SAE1,
SEC61B, SEPTIN9, SERF2, SF3B4, SH3GLB2, SHISA5, SLC1A5, SLC25A5, SLC44A1, SLC7A5P2, SOD1, SPINT2, SQSTM1, SRSF9, SSR4, SSU72, SUMO3, TACSTD2, TALDO1, TBX2, TECR, TENT5A, TFPI, TIMP1, TMBIM6,
TMED10P1, TMED9, TMEM160, TMEM205, TMEM267, TMEM60, TMSB10, TOMM7, TPI1, TPT1, TRMT112, TST, TUBA1A, TUBA1C, TUBB, TUFT1, TXN, TXNDC12, UBB, UBC, UQCRQ, USP49, VMP1, WBP2, WFS1,
XBP1, XTBD1, YWHAH, ZDHHC12, ZNF430, ZNF549

Down-regulated or lower (344):
ANAPC5, DDX39A, HSPA8, PTPRF, PRR13, PRICKLE4, RPS11, SLC35B1, RPS29, MAPKAPK3, CDC14B, GID8, FERMT2, PARP1, SERPINA3, COPS3, IMP4, EIF5A, RPL9, PRELID1, CUEDC1, TFF1, TMBIM4, RPS14, RPS21,
RHOD, SLC44A4, EEF2, CNBP, ANXA2, PPP1CC, ARGLU1, ATP5PD, H2AZ1, PDCD6, DAPP1, ZFP36L1, RPL8, ID3, PRMT1, HACD3, PITX1, CARM1, HDAC2, NDUFB10, ECH1, RPS6KB2, NOL11, SLC39A6, CKS2,
FOXA1, ATP5F1C, ADRM1, TMEM256, THAP12, SSBP1, PSMA6, STIP1, TMEM126B, PSMA4, SRRM2, CMSS1, COBLL1, ATP1B3, RHOBTB3, THEM6, CAB39, RPL12, ATP5PO, RPL30, KDELR1, HSPE1, GLTP, PSMB3, TAGLN2,
MFSD1, CTSD, SEM1, CTNNA1, PDCD7, PLOD2, SYNCRIP, PSMB10, SHCBP1, SCARB1, CPNE3, ACKR3, ENY2, PABPC4, PGAM1, ZNF428, EBNA1BP2, MRPL36, TXNDC17, EIF3B, RPL29, YBX3, VAMP8, PPA1, THOC7,
AHCYL1, SNRPD2, SRSF2, TMCO1, EIF1, NET1, DNAJA3, FAF2, ARPC3, HINT1, NUCLEOLIN, THBS1, ENOPH1, PMEPA1, KHDRBS1, PUS1, LMNB2, YBX1, SDHB, RPS19, AURKAIP1, PLSCR3, DDB1, TFAP2C, CHURC1,
HCFC1, MRPS12, COX7B, ATP6V1G1, SDF2L1, HNRNPA1P10, GTPBP4, MTX2, MAL2, HSPH1, CEBPB, HPRT1, ULK1, CALM2, PSMB4, RPL7A, PRMT6, NME1, EIF4G1, HNRNPK, AGO2, C1QBP, RPL23, RANBP1, IRAK1,
ZNF652, ZNF217, HMGN1, BOLA2, COPS5, BOLA3, F2R, MYL12A, PPM1D, RPL24, COX6C, RPL27A, ERRFI1, PSMD6, RPS6, MRPS6, DHX15, COX5A, SKIC8, TFRC, PSMD12, TRMT5, LSM2, TMED3, MTPN,
TRAM1, STOML2, WDR83OS, PFN1, NDUFA13, KRT81, RPL35A, MAT2A, NOL7, AZIN1, DKC1, PDCD5, NBPF9, CDKN1A, UBE3C, RABEPK, PIEZO1, MSH3, CDC37, GLRX5, RPS4X, UGDH, BOP1, ADGRG1, MRGBP,
PSMA5, POLR2H, ILF2, ANP32B, DDX21, CRLS1, RPS12, RN7SL1, ACTN1, SNAPC4, RPL39, RPS26, RPS7, RPS27, KDELR2, AP1S1, LDHA, KRT80, NSA2, SPCS1, RRP15, HACD2, NPTN, TAX1BP3, TMEM183A,
RBM14, RBM22, DCTPP1, RPS3A, NHP2, EGLN2, TRAPPC2L, TMEM147, INIP, RNF114, HNRNPAB, EIF3G, CCND1, PALLD, MT1X, DDT, KPNB1, PFKFB3, EIF4A1, KRT86, PDXK, CCT2, SCYL1, FAM120A, RPL26,
KRT8, NIBAN2, RPL18, H4C3, DDOST, GDI2, SPPL2A, SLIRP, GNL3L, CCNI, RPS2, DDIT4, ZDHHC7, TMEM43, PFKP, PRDX4, NUP205, APPBP2, PTGES3, NHERF1, RHPN2, NCOA4, NR2F2, ZNF622, PPP1R14B,
CD81, GATAD2A, AKR1D1, ETF1, TUBA1B, KRTCAP2, NCBP1, ACTB, MYO1B, LXN, TUBB3, TCAF1, NDUFA12, IGFBP5, MAP7D1, LAIR1, CAPN1, EDF1, ALDOA, VDAC3, ECHS1, CXXC5, TACO1, RPL22, ZMAT3,
SERPINB6, CD24, ID2, DPM1, PSME4, EIF4G2, SNRPG, ZCCHC9, POLR2F, NBPF10, NDUFB2, RPP21, NDUFA3, KPNA4, S100A11, MYC, DDX5, TSPAN13, SNRPA1, RACK1, SS18L2, STRA13, ERH, LAMA5, CDC26,
COMMD3, RSL1D1, RWDD1, CCND3, H2AJ, ZMIZ1, BMP7, SLC7A5, GLG1, MARCKSL1, PAICS, PLA2G10, ATP6V1F, MMADHC, LOC729603, FAM177A1, ROMO1, HSPB1, RPA3

Set: 1 μg/ml JAGGED1-FC GSE36051 mcf7:430
Study: GSE36051
